Organism: Homo sapiens
Source: Harmonizome dataset CMAP Signatures of Differentially Expressed Genes for Small Molecules
Set type: small molecule perturbation
Association: gene-small molecule associations by differential expression of gene following small molecule perturbation
Measurement: gene expression by microarray

Increased expression (100):
A1CF ABCG1 ACVR1B ADAM22 ADAM5 AKR1C4 ANKLE2 ARHGEF15 ATF5 BCL2L10 BGN BICRA BTG2 CASP10 CCL27 CDC14A CDK13 CEL CHI3L1 CHRND CLTB CNOT9 COL3A1 CORO2B CTSS
CWH43 DCHS2 EEF1D EFR3B EPS15L1 EYA2 FCAR FEZ1 FLOT1 FOSB GALR2 GPATCH4 GPR135 GPR35 GSTM5 GUK1 HCRTR2 IFNA16 IFT27 IGLJ3 IL11 IL16 IL18R1 KIR2DL3 KRAS
LDB1 LILRA1 LMOD1 LPL NAA80 NFATC1 NLE1 NR0B1 NR4A2 NRF1 OR7E24 PAX8 PDE7B PDK3 PDPR PKNOX2 PPP4R4 PRAMEF11 PSTPIP2 PVT1 RALGAPA1 RBMS2 RDH8 RGS10 RIN3
RND1 RPL14 RPLP2 RPS11 RPS3A S100A13 SLC16A3 SLC3A1 SLC4A4 SLC5A12 SLC68A1 SLCO2A1 SP100 SYCP2 SYN2 TENM1 THSD4 TPM3 TRIM3 TTC9 UBA7 VGLL3 VPS41 WSB1 YIPF4

Decreased expression (100):
HELZ, GPX2, LHPP, CYP20A1, KMT5A, SSBP3, FKBP5, BCORL1, UGT8, ZCWPW1, CBL, DEF6, FRS3, H2BC15, STK16, GALNT14, ZNF385D, CCNT1, KLF3, CNTLN, RHOBTB2, CHM, ADAM2, ZNF675, PLCD1,
CPZ, SPIDR, CORO1A, GRB7, ZW10, SCIN, USP19, CPNE7, B3GNT2, TXLNG, POLR2F, EYA3, IFT140, IPO8, MTHFS, NUDT2, CDC37L1, OSBP2, FBXL7, CD3D, ZMAT3, NUS1P3, DCBLD2, ARHGEF1, NEK11,
ANKFY1, EIF2S3, SPRYD7, H3C8, PACS1, SENP2, CDK6, DDX31, COMMD10, BCAS3, KLHL28, PCOLCE, EXOC5, CD79A, PARM1, ABCA5, ZNF215, PTPRS, FOXRED2, KRT6A, ANP32A-IT1, ATAD5, ST6GALNAC2, TUBB2B, WNT7A,
HP1BP3, KCNN1, SLC50A1, CCNO, MTSS2, ASPSCR1, R3HCC1L, HOOK1, RNF19A, GTF2I, PCDHGB5, THBS3, ASH1L, BEX4, PRR4, C1QTNF1, LOC257152, ERMAP, KIAA0319L, RAB3IL1, LIME1, CWF19L1, H4C5, OSMR, IBA57

Gene list: pipemidic acid-6752
